Organism: Homo sapiens
Source: Enrichr library HDSigDB Human 2021
Set type: gene signatures collected for Huntington's disease research
Resource: https://www.hdinhd.org/

Genes (120):
AIMP1, ANP32B, ASS1, ATP5PD, ATP6V1E1, ATP6V1G1, BTBD1, BTF3, CHCHD2, CHCHD2P9, COP1, COX7A2L, CTSZ, DENR, EEF1A1, EEF1A1P5, EEF1B2, EEF1G, EIF3F, EIF3M, ELOB, ESD, FCF1, GABARAPL2, GAS5,
GLRX3, GNG5, GNG5B, GOT2, GPX4, HACD2, HADHB, HMGN1, IGBP1, IGBP1C, IMMP1L, ISCU, MORF4L1, MYL6, NDUFB11, NDUFB4, NDUFS3, NDUFS5, NFYC, NME1-NME2, NME2, NME2P1, NPM1, NSA2, PCNA,
PDCD10, PFDN5, POLR2C, PSMA5, PSMB3, RACK1, RAP1A, RPL11, RPL13, RPL13A, RPL14, RPL18, RPL18A, RPL19, RPL21, RPL23, RPL23A, RPL3, RPL30, RPL32, RPL34, RPL35A, RPL37, RPL37A, RPL37AP8,
RPL39, RPL4, RPL6, RPL7, RPL7A, RPL8, RPLP0, RPLP0P6, RPLP2, RPS11, RPS14, RPS15, RPS15A, RPS17, RPS18, RPS19, RPS24, RPS25, RPS26, RPS26P11, RPS3, RPS4X, RPS5, RPS7, RPS8,
RPS9, RPSA, RPSA2, SEC61B, SNRPC, SNRPD2, SNRPG, SNRPGP15, SOD1, SUCLG2, TM2D1, TMA7, TMA7B, TOMM22, TRAPPC6B, TSLIG1, UBE2S, UQCR11, UQCRB, VDAC3

Set: Liver RNA M17 Module (Grey60) PMID26900923
Study: PMID:26900923
